Entrainment Binds Higher Order GSE115244 1
Mus musculus, Enrichr library RNAseq Automatic GEO Signatures Mouse

Study: GSE115244
Set type: genes differentially expressed between conditions of a GEO RNA-seq study

Up-regulated or higher (250):
Nup85, Cd109, Arsi, Mcm2, Arfgap2, Dnah2, Trank1, Spag5, Atad5, BC030499, Msi2, Alms1-ps1, Arhgap19, Wdr1, BC030336, Cenpe, Arhgap11a, Uhrf1, Tmem181a, Ddb2, Pola2, Rpl5, GM10040, Mms19, Creb5,
Brca1, 5031439G07Rik, Flna, Mcm3, Ncoa3, Nasp, Palb2, Mcm4, Dzip1, Sars1, Ifi27, Zfp101, Ddx1, Robo3, Cep152, Racgap1, Lig1, Colgalt1, Col7a1, Arhgap29, Gbp7, Ndfip2, Cdc45, Ifit2, Wdr62,
Ticrr, Mns1, Dennd2b, Ttc14, Rnf213, Grip2, Cdt1, Pde10a, Celsr3, Hhip, Abca1, Chtf18, Nop56, Stam2, Ptpn3, Stat2, Srsf6, Tpx2, Onecut2, Nxnl1, Arhgef25, Rmnd1, Snhg11, Ltn1, Usp37,
Mki67, Topbp1, Mcm8, Abi3bp, Matr3, C4b, Mcm6, Map3k12, Slc30a3, Slc9a8, Irf7, Adamts10, Dsn1, Lrp1b, Hells, Snrnp70, Tap1, Oas1b, Hat1, Dhfr, Zfas1, Vipr2, Col11a1, Parp3, Fus,
Sorbs1, Cnot3, Zmym2, U2af2, Cpne9, Wdhd1, Cdan1, Haus5, Nup155, Ccne1, Plcg1, Sorcs1, GM10181, Fat3, Rad54b, Smc5, Zgrf1, Dtymk, Pold3, Ankzf1, Rad51ap1, Lin54, Exd2, Ncapd2, Zfp414,
Pold1, Ccdc167, Cdc7, Slc38a1, Maz, Ggcx, Dnmt1, Ska2, Xirp2, Acacb, Gm26992, Krt12, Pidd1, Fam111a, Odf2l, Tbc1d19, Rbl1, Tmprss11a, Fancm, Rnf225, Srsf1, Ube3c, Lgals3bp, Dbf4, Gfap,
Gm38356, Tbc1d1, Kif20b, Xndc1, Zbed6, Gm28035, Cep192, Rnf135, Prim2, Haus6, Smc2, Syngap1, Bhmt2, Cdr1, Dennd4a, Tbce, Atp8b2, Cenpu, Tnfrsf22, Cdk5rap2, Wsb1, Mslnl, Tonsl, Naa15, Timmdc1,
Blm, Cntrob, Rtel1, 1110002E22Rik, Atad2, Cdc23, Ddx60, 2410002F23Rik, Kmt5c, Wee1, Echdc2, Gm28635, Pcgf1, Utrn, Cdc6, Hoxd11, Ythdc2, Lrrc8b, Kdm5c, Kif11, Pole, Slc12a4, Kntc1, Ncapg2, Syt14,
Chrd, Tia1, Polq, Atr, Mcm5, Dock9, Gtpbp2, Pla2g4c, Cenpk, Hr, Pou6f1, Cspp1, Srsf7, Myo9b, Spice1, Stat1, Wdr90, Ppan, Pcna, Kif23, Mx2, Ggt7, Snhg16, Pdzd7, Ptprc,
Mms22l, Adcy7, Hspb3, Mterf3, Ogt, Washc4, Alms1, Kcnt1, Chaf1a, Casp2, Dhtkd1, Tial1, Clspn, Luc7l2, Ezh2, Ddx17, Phf19, Mdc1, Mcm7, Timeless, Zfp367, Kif18a, Hkdc1, Col11a2, Map4k2

Down-regulated or lower (250):
Aptx, Unc5d, Gsg1l, Dscaml1, Pate9, Ctcfl, Grik3, Clstn1, Lypd1, Tamalin, Fndc5, Fdft1, Rsph4a, Paf1, Spop, Csnk2a1-ps3, Smpd3, Rabgap1, Stx4a, Slc39a1, Gria3, 6030445D17Rik, Pde6a, Map9, Tmem267,
Bmp2k, Gm14667, Rgs4, Tmem87a, Lzts3, Rpl10a-ps1, Nupr1, Ogfrl1, Lrtm2, Zfp37, Cdk8, Smarca4, Wtap, Tmem132a, GM11027, Wdr72, Vit, Elp6, Sez6l, Il18r1, Acot11, Gstt3, Cyb5r3, Lrrc32, Rps2-ps10,
Slc9b2, Calr, Calb1, Gdf1, Epas1, Gm10797, Nrxn2, Npy1r, Stx1b, Fn3krp, Retreg2, Kalrn, Lrrtm3, Zbtb38, Gm5111, Ptprn2, Gm11225, Nrp2, Gm29013, Ntrk2, 4930529C04Rik, Rbp1, Ankrd12, Chpt1, Plce1,
Btnl10, St6galnac5, Egfl6, Cx3cl1, Slx1b, Npffr1, Vps33b, Zbtb20, Kdm5d, Pnma8c, Ttyh3, Pigk, Ipcef1, Washc3, Pcdhgc5, Eif2s3y, RP23-296K6.1, Sass6, Cd300lg, Nptxr, Gm43498, Gm15304, Ptpn5, Adgra1, Rflnb,
Spry2, Tmco1, Mettl22, Pdk4, Gm19087, Ncam1, Bmp3, Chst2, Kcnj16, Lingo1, Slc26a3, Cnksr2, Vps37a, Ankrd11, Cspg5, Fhip2b, Camk2a, Ankle1, Otof, Vangl2, Chrm1, Rasgrf2, C5ar2, Galntl6, Uty,
Ovgp1, Cck, Kcnip3, Dcbld2, 2310022A10Rik, Olfm1, Gm14917, Nt5c, Ajap1, Sema6a, Sv2b, Azgp1, Ube2u, Foxf2, Nfia, Ttc3, Or2h1b, Fyco1, BC024978, Klf11, Snx12, Ackr5, GM10217, Arf3, Gabbr2,
Nos1ap, Gm14970, Xrcc3, Aqp7, Gm21092, Hsbp1l1, Ppm1h, Bud13, Scg3, Ddx3y, Scd3, Ebf1, Ferry3, Tspan7, Kank2, Trim25, Ppp1r16b, Ephx3, Gm9443, Cyfip2, Bud23, Tmem47, Fhl3, Lrrc8a, Smarca2,
Pick1, Nectin1, Pcsk1n, Sh3rf3, Nnt, Dhx16, Pecam1, Dpy19l3, GM21961, Trp53i11, Saa4, Gm7389, Zmiz1, Rab9b, Syt1, Lrrc4b, Caps2, Paip1, GM11042, Ptprt, Slc31a2, Gucy1a1, GM17571, Gnaz, Rnaseh2b,
Ptges3l, Kcna2, Gfra2, Ngef, Tmem130, Prrg3, Pxdn, Comt, App, Pik3r5, Gipc2, Klkb1, Plekhg3, Dync2i1, Tor1aip1, Rph3a, Esyt2, Alkbh5, Cacna2d4, Creg2, Usp53, Ly6g6c, Bod1l, Gm15515, Rapgef3,
Twnk, Gas7, Cplx2, Obox3, Tnfrsf11a, Gm10134, Khdrbs3, Mtfr2, Klhl32, Marchf4, Pcyt1b, Mrip-ps, D430041D05Rik, Fhip1a, Ndst4, Slc39a2, Fam78b, Vsnl1, Thra, Slc6a5, AW822252, Chl1, Samtor, Ccn3, Klra2
